CPC014 HA1E 6H-ei-328-10.0
Homo sapiens, Enrichr library LINCS L1000 Chem Pert

Set type: genes differentially expressed after treatment with a drug or compound
Resource: https://clue.io/

Up-regulated or higher (96):
- ABCA4 (ATP binding cassette subfamily A member 4)
- ABI2 (abl interactor 2)
- ACO2 (aconitase 2)
- ADH5 (alcohol dehydrogenase 5 (class III), chi polypeptide)
- AKAP13 (A-kinase anchoring protein 13)
- AKAP8L (A-kinase anchoring protein 8 like)
- AKAP9 (A-kinase anchoring protein 9)
- AMZ2 (archaelysin family metallopeptidase 2)
- APEH (acylaminoacyl-peptide hydrolase)
- APOE (apolipoprotein E)
- APOO (apolipoprotein O)
- ARG2 (arginase 2)
- ARHGAP35 (Rho GTPase activating protein 35)
- AURKA (aurora kinase A)
- BAG4 (BAG cochaperone 4)
- BRD3OS (BRD3 opposite strand)
- BSPRY (B-box and SPRY domain containing)
- C5 (complement C5)
- CACNA1G (calcium voltage-gated channel subunit alpha1 G)
- CACNB2 (calcium voltage-gated channel auxiliary subunit beta 2)
- CCDC51 (coiled-coil domain containing 51)
- CCKBR (cholecystokinin B receptor)
- CCL25 (C-C motif chemokine ligand 25)
- CDK10 (cyclin dependent kinase 10)
- CEP76 (centrosomal protein 76)
- CLDN7 (claudin 7)
- CORO1A (coronin 1A)
- CPD (carboxypeptidase D)
- CRKL (CRK like proto-oncogene, adaptor protein)
- CSF3R (colony stimulating factor 3 receptor)
- CYP51A1 (cytochrome P450 family 51 subfamily A member 1)
- DICER1 (dicer 1, ribonuclease III)
- DNMT1 (DNA methyltransferase 1)
- E2F4 (E2F transcription factor 4)
- ECEL1 (endothelin converting enzyme like 1)
- ELAC2 (elaC ribonuclease Z 2)
- ELK4 (ETS transcription factor ELK4)
- EN1 (engrailed homeobox 1)
- ENSA (endosulfine alpha)
- ERAL1 (Era like 12S mitochondrial rRNA chaperone 1)
- ERG (ETS transcription factor ERG)
- ESR1 (estrogen receptor 1)
- FBXL12 (F-box and leucine rich repeat protein 12)
- FKBP15 (FKBP prolyl isomerase family member 15)
- FLJ42627 (uncharacterized LOC645644)
- FSCN1 (fascin actin-bundling protein 1)
- GRIK1 (glutamate ionotropic receptor kainate type subunit 1)
- HAUS7 (HAUS augmin like complex subunit 7)
- HNF4G (hepatocyte nuclear factor 4 gamma)
- HSP90B1 (heat shock protein 90 beta family member 1)
- HSPH1 (heat shock protein family H (Hsp110) member 1)
- HTR3A (5-hydroxytryptamine receptor 3A)
- IKBKB (inhibitor of nuclear factor kappa B kinase subunit beta)
- IKBKE (inhibitor of nuclear factor kappa B kinase subunit epsilon)
- IL16 (interleukin 16)
- INVS (inversin)
- ITGBL1 (integrin subunit beta like 1)
- KAT7 (lysine acetyltransferase 7)
- KHDRBS3 (KH RNA binding domain containing, signal transduction associated 3)
- KRTAP9-9 (keratin associated protein 9-9)
- KSR1 (kinase suppressor of ras 1)
- LOC644450
- MARS1 (methionyl-tRNA synthetase 1)
- MELK (maternal embryonic leucine zipper kinase)
- MICALL1 (MICAL like 1)
- MNAT1 (MNAT1 component of CDK activating kinase)
- MPIG6B (megakaryocyte and platelet inhibitory receptor G6b)
- NR4A2 (nuclear receptor subfamily 4 group A member 2)
- NREP (neuronal regeneration related protein)
- NRIP3 (nuclear receptor interacting protein 3)
- PAX4 (paired box 4)
- PCDH7 (protocadherin 7)
- PHGDH (phosphoglycerate dehydrogenase)
- PLCE1 (phospholipase C epsilon 1)
- PRY (PTPN13 like Y-linked)
- PTK2B (protein tyrosine kinase 2 beta)
- PTMA (prothymosin alpha)
- PTPRC (protein tyrosine phosphatase receptor type C)
- RHOV (ras homolog family member V)
- RNF34 (ring finger protein 34)
- SFRP1 (secreted frizzled related protein 1)
- TBC1D1 (TBC1 domain family member 1)
- TCP11L1 (t-complex 11 like 1)
- TGM2 (transglutaminase 2)
- TLCD3A (TLC domain containing 3A)
- TM9SF3 (transmembrane 9 superfamily member 3)
- TMEM131L (transmembrane 131 like)
- TMEM74B (transmembrane protein 74B)
- UBE2C (ubiquitin conjugating enzyme E2 C)
- USP1 (ubiquitin specific peptidase 1)
- UTP14A (UTP14A small subunit processome component)
- VWA7 (von Willebrand factor A domain containing 7)
- WASHC3 (WASH complex subunit 3)
- XK (X-linked Kx blood group antigen, Kell and VPS13A binding protein)
- ZNF10 (zinc finger protein 10)
- ZNRF4 (zinc and ring finger 4)

Down-regulated or lower (65):
AKAP13, ALDH9A1, ALDOA, AOX1, AP1M2, ARHGAP25, ARPC4, ATF4, ATP2B1, ATP9A, AXIN1, BABAM2, BIN1, BMP7, CACNA1I, CADM4, CAND1, CAPRIN2, CARTPT, CASQ2, CCL5, CEBPB, CEBPD, CEP43, CEP72,
CFLAR, CLEC1B, CPNE3, CXXC1, CYP2A13, DDX3X, DOCK6, DYRK1B, EGOT, EIF4EBP1, ERBIN, EYA2, FBN1, GAP43, GAR1, GGA1, GNL3L, GRB10, HOOK2, IL6ST, ITGB5, KCNK5, KLHDC8A, KRT8P12, MAPKAPK2,
NALF2, NENF, NR1H2, OPLAH, PGM5, PHKG2, PLA2G15, PPP2R3C, PTPN1, RECK, RTN2, TERF2IP, TOP2A, YRDC, ZNF232
